Gene list: pancreatitis DOID-4989 mouse GSE3644 sample 513
Species: Mus musculus
Database: Enrichr library Disease Perturbations from GEO
Study: GSE3644
Set type: genes differentially expressed in disease samples or models against controls
Resource: http://www.ncbi.nlm.nih.gov/geo/

Up-regulated or higher (362):
Eif4a1, St14, Myo1d, Cdh1, Sun2, Txn1, Ppp1r15a, Snx17, Hbegf, Rnh1, Rbbp7, Arf6, Cfl1, Pfn1, Dstn, Nrbf2, 3930401B19Rik, Osbpl2, Gm3150, S100a11, Ubc, Fgf21, Ptp4a1, Sqstm1, H3f3b,
Aars1, Pdcd6, Ppp2ca, Eif6, Cystm1, Gch1, Rcan1, Rell1, Anxa3, Asns, Usp36, BC094435, Slc3a2, Cep85, Esyt1, Tuba4a, Slc38a2, Flnb, Ctsc, Nfe2l2, Ppia, Gm10709, Trp53inp1, Osmr, Ndrg1,
Actn1, Myo18a, Actr3, Ins1, ADSS, Hsd3b7, Hnrnpu, Pacsin2, Phf10, Cnppd1, Fkbp1a, Rars1, Hspa5, Cebpb, Clic1, Rras2, Slc1a5, Chac1, Ywhah, Ctbp2, Ppp2r1a, Gm16374, Rhob, Ddit4, Niban1,
Arhgdig, Gm5526, Hmga1b, Tagln2, Plp2, Fabp5, Desi2, Tac1, Gng5, Clptm1l, Tnfrsf12a, Krt18, Map2k3, Hspa8, Tgif1, Dsp, S100a16, Furin, Eppk1, Atf4, Hspa4l, Ran, Ube2z, Plagl1, Rnf11,
Lcn2, Clic4, Arpc2, Prpsap1, Pla2g1b, Krt8, Chka, Dusp16, Eif5a, Tmsb4x, Mthfd2, Ghitm, Ifrd1, Mid1ip1, Brd2, Mt1, Cebpd, Zyx, Lrrfip2, Tmsb10, Ybx3, Cyb561, Ceacam1, Atf5, Eif2s2,
Klf6, Chmp4b, Ralgds, Gapdh, Rtn4, Pprc1, Trabd, Kel, Hid1, Dynll1, Tjp1, Nudt22, Aldh18a1, Serpinb6a, Ly6a, Atp1b3, Lnx2, Slc35f5, Psmd8, Slc7a5, Arhgef5, Actb, Rpl31-ps17, Mat2a, Sel1l3,
Gadd45b, Mfsd6l, Tacc2, Lrg1, Morc4, Atp6ap2, Cdc42, Jup, Map3k5, Timp1, Anxa5, Gm8096, Tes, Atp6v1b2, Phgdh, Ywhae, Arhgdia, Gm19579, Itga6, Mcl1, Pdlim1, Jund, Socs2, Sat1, Ctsl,
Picalm, Litaf, Spint1, Lrrc59, Nars1, 1200015M12Rik, Akirin1, Srm, Fermt2, Gtpbp2, Nfatc1, Ezr, Iars1, M6pr, Plin2, Cstb, Btg2, Pycr1, LOC630855, Wdr1, Sdcbp, Rgs2, Myl12a, Plpp2, Morf4l2,
Chic2, Myo1c, Mat1a, Nek7, Odc1, Gm6756, Serpinb1a, Pcbp1, E430024C06RIK, Pck2, Top1, Csrp1, Fos, Cltc, Mdfic, Ppa1, Arhgef18, Vcl, Hmgcs1, Gjb2, Spp1, Tubb5, Rap1a, Anp32b, Rap1b,
Ngly1, Tjp2, Fdx1, Trib3, Eef2, Oga, Clu, Atf3, Mt2, Eps8l2, Tuba1b, Ocln, Nfil3, Hspb1, Vmp1, Gpd2, Sdc1, Nhsl3, Rchy1, Gm3579, Ier3, Bhlhe40, Wsb2, Prss3, Gclc,
Fgl2, Ccdc71l, Slc7a3, Flot2, Tars1, Rela, Nupr1, Lgals3, Ywhag, Sft2d2, Oser1, Noct, Actg1, Dennd11, Hif1a, Eif3c, Eif4ebp1, Jak2, Btg1, Ell2, Dusp1, 1810009J06Rik, Nckap1, Capn2, Baiap2l1,
Hsp90aa1, Tsc22d1, Ubr5, Srxn1, Phc2, Eif1, Epcam, Herpud1, Kazn, Gars1, Hipk2, Ier2, Cth, Hsp90ab1, Zfp36, Cycs, Gm13363, Stat3, Socs3, Cebpa, Cd24a, Sphk1, Fbxw11, Tubb6, Psat1,
Tpm4, Hacd1, Myh9, Ctdp1, Calm2, Ano1, Gm6788, Eif5, Spink1, Tnfrsf1a, Pvr, Ctnna1, Coq8b, Cdc42ep5, Gm7334, Map1lc3a, Ctsb, Rpl31-ps12, Egr1, Tcl1b3, Krt19, Gnai3, Got1, Cldn7, Gabarapl1,
Crb3, Tbrg1, Calm1, Iqgap1, Ftl1, Errfi1, Rheb, Bcl2l1, Anxa2, Grb10, Ago2, Rps6ka2, Junb, Ppp4r1, GM3601, Acot10, LOC100503055, Efhd2, Dnajb9, Neat1, Gpcpd1, Marchf5, Actn4, Zfp703, Cdkn1a,
Ldha, Xbp1, Cnih1, Anxa11, Pgk1, Slc41a1, Jun, Ets2, Slc25a3, Ptbp1, Rac1, Rbms1

Down-regulated or lower (238):
Pigf, Rps27a, Selenop, Rpl23a, Tpt1, Rnase4, Srsf6, Oat, Cpb1, Hsp90b1, Plin4, Cox6a1, Itprid2, Tram1, Gstm5, Hmgcs2, Reg3b, Ivns1abp, Col3a1, Gm10335, Map1lc3b, Psenen, Edem1, Dad1, Pdcd4,
Bnip3, Pex11a, Adk, Serpini2, Gstm2, Sgk1, Rpl5, Rps7, Gp2, Rpl21, Cpt1a, Rplp1, Pnliprp1, Kdelr1, Dnajb11, Retreg1, Tomm6, Cdc50b, Sycn, Tff2, Glul, Hibadh, Defa-rs2, Rps24, Ubb-ps,
Atp5pf, Gm5805, Ostc, Ctrc, Rgs11, Chac2, Plpp3, Srsf5, Gnmt, C4b, Calr, Ap3s1, Aldh1a1, Gm4076, Ahcy, Cela1, Rps9, Pnliprp2, Smarca1, Rpl17-ps9, Nbr1, Rpl38, Rap1gap, Reg2, Rps14,
Rpl23, Vkorc1, Aldh6a1, Pcbd1, Rpl39, Hba-a2, Gm13430, Rps5, Sephs2, Itm2b, Rpl27a, Mknk1, LOC100503721, Uqcrb, AY036118, Aamp, Sparc, Uba52, Gatm, Rps16-ps2, Rpsa, Hbb-b1, Gcg, Tceal9, Pnlip,
Suclg1, Rack1, Stard7, Cela3b, Manf, Fkbp5, Trappc10, H1f0, Rps18, Rpl13a, Clps, Fbxo31, Serinc3, Rpl6, Reg3d, Tmem230, Pdia3, Tmbim6, Ggta1, Klk1, Dennd2b, Por, Rpl10, Rpl11, Asnsd1,
Pah, Rplp0, Man2a1, Ppib, Sel1l, Klf15, Chchd2, H1f2, Arl3, Rps23, Larp1, Ero1b, Hpgd, Cela2a, Magt1, Rplp2, Tmem97, Rpl26, Reg3g, Snrpn, Rpl4, Mrfap1, Nat8, Mdh1, Sptssa,
Gorasp2, Eif4a2, Spcs2, Zg16, Gucd1, Etfb, Ei24, Gm8225, Rps6-ps4, Tmem131, Fau, Tob1, Rpl41, Try5, Ndufv3, Tent5c, Smim14, Rps18-ps6, Dap, Rpl28, Gpam, Acadsb, Cblif, Vdac2, Upp2,
Tmed11, Ctrb1, Sesn1, Rps27rt, Plk2, Tm9sf2, Asb11, Cckar, Ccpg1, Sec62, Etfa, Cyb5a, B2m, Ivd, Laptm4a, Kif21a, Txnip, Rpl34, Cyp39a1, Cd81, Rps28, Azin1, Hp1bp3, Cel, Rps2,
Rpl3, Ssr3, Prss3b, Cpa2, Tmem184a, Edem2, LOC100048552, P4hb, Aldh1a7, Hadh, Hadhb, Rps3, Klk1b24, Tmed2, Dmbt1, Rpl37rt, Cldn10, Gstm1, Reg3a, Prss2, Dbt, Rnase1, Sdhb, Rpl7a, GM19558,
Reg1, Fth1, Ctrl, Rps17, Wars1, Slc7a8, Appl2, Msrb1, Eci2, Amy2a4, Ggh, Gabarap, Pabpc4
